# LJP005 A375 24H-neratinib-1.11

Organism: Homo sapiens
Source: Enrichr library LINCS L1000 Chem Pert
Set type: genes differentially expressed after treatment with a drug or compound
Resource: https://clue.io/

Up-regulated or higher (81):
PYCR1 CCPG1 QPCT NEBL APOLD1 ADO CCL4 HMOX1 EPAS1 CXCL12 ANGPTL2 CHI3L1 DHDDS DUSP1 SERPINB1 KLF6 EPB41L4B HERPUD1 GRB10 CRISP3 GREM1 HOPX NIBAN1 PLXNC1 CRISPLD2
ASNS RNF13 PAPSS2 MMP1 CPE S100A8 C2CD2 HSPA1A ABCC5 TSPAN4 KCNMA1 CEMIP PHYH CTH ARHGEF2 VLDLR KLF2 KLHL9 CREM CHMP1B GULP1 PCK2 MAPK13 WIPI1 CTNNAL1
SLC1A4 ATF3 NPTX2 CD55 MAFF NID2 SLC38A1 CEACAM6 SQSTM1 CADM1 CEBPB XBP1 MMP3 TFPI LPL TRDV3 ME1 ATP9A IFITM1 CHAC1 ABHD4 ASS1 TSC22D3 SLC7A1 WARS1
PDGFA KDELR3 GARS1 XYLT1 TRD SATB2

Down-regulated or lower (42):
CHEK2, CDC20, TUBB4B, SFRP1, IGFBP2, KRT7, TGFBR2, PTPRF, ASRGL1, PGM1, FSTL1, CCN2, LAPTM4B, HPGD, RRM2, NOP56, LAPTM5, LTF, VCAN, NUSAP1, HLA-DRA, SPARC, C3, PLAT, TNFSF10,
PTX3, PLAC8, ID3, SERPINA3, CALR, ALDH1A2, CCNF, SATB1, PCLAF, ANPEP, TPM2, IFI16, TOP2A, CD74, ARHGDIB, NID1, IL13RA2
